Organism: Homo sapiens
Source: Harmonizome dataset Tahoe Therapeutics Tahoe 100M Perturbation Atlas
Set type: drug perturbation
Association: gene-drug perturbation associations by differential expression of gene following drug perturbation
Measurement: gene expression by RNA-seq

Increased expression (100):
AKAP12, FTH1, IGFBP3, BNIP3L, PCBP2, EEF2, ERRFI1, RNASE1, PPP1R15A, RPS2, MYH9, EZR, HSP90AB1, B2M, RPS3, PTMA, TPM3, MYL6, SPTBN1, SLK, EEF1A1, TRA2A, ATP2B4, SFTPA2, HNRNPA1,
ITGB1, KCNK1, KTN1, PLEC, NPM1, SPAG9, RIOK3, SMC3, BHLHE40, EIF1, APLP2, DIAPH1, PICALM, LMTK2, HDGF, RCOR1, SRRM2, KIF5B, DSPP, LDHA, TMSB4X, CTNNA1, ACTR3, PRRC2C, YTHDC1,
HSPA8, GLS2, NUP58, HNRNPU, DNAJC5, SF3B1, CHD1, ARGLU1, CCNY, RALB, LUC7L3, EIF4B, MCL1, MATR3, EIF3A, SRRM1, HNRNPDL, ZFP36L1, ATF4, SMG1, CD164, ZEB1, CSNK1A1, LAMB3, TUFT1,
ARIH1, MSN, RPS7, PPP2R2A, TRIP10, CCNL1, HAPSTR1, UPF2, ZFP36, PRPF40A, UBA6, VIM, EIF4G2, SEMA3B, OXSR1, PNN, OPTN, RNASEH2A, CORO1C, UACA, FXR1, RACK1, BRD2, CLIC1, TMF1

Decreased expression (100):
- GAPDH (glyceraldehyde-3-phosphate dehydrogenase)
- ARPC1A (actin related protein 2/3 complex subunit 1A)
- SMURF1 (SMAD specific E3 ubiquitin protein ligase 1)
- TPT1 (tumor protein, translationally-controlled 1)
- ITGA2 (integrin subunit alpha 2)
- S100A10 (S100 calcium binding protein A10)
- CD55 (CD55 molecule (Cromer blood group))
- AHNAK (AHNAK nucleoprotein)
- FNDC3B (fibronectin type III domain containing 3B)
- TXNRD1 (thioredoxin reductase 1)
- MUC17 (mucin 17, cell surface associated)
- EFNA5 (ephrin A5)
- EGFR (epidermal growth factor receptor)
- DSG2 (desmoglein 2)
- CD2AP (CD2 associated protein)
- F3 (coagulation factor III, tissue factor)
- NPSR1 (neuropeptide S receptor 1)
- SLC35F3 (solute carrier family 35 member F3)
- GREB1L (GREB1 like retinoic acid receptor coactivator)
- ERO1A (endoplasmic reticulum oxidoreductase 1 alpha)
- PRSS3 (serine protease 3)
- ANXA2 (annexin A2)
- MAML2 (mastermind like transcriptional coactivator 2)
- HSPA5 (heat shock protein family A (Hsp70) member 5)
- DIAPH2 (diaphanous related formin 2)
- CEACAM6 (CEA cell adhesion molecule 6)
- GPRC5A (G protein-coupled receptor class C group 5 member A)
- RPS24 (ribosomal protein S24)
- RALGPS2 (Ral GEF with PH domain and SH3 binding motif 2)
- LMO7 (LIM domain 7)
- DCBLD2 (discoidin, CUB and LCCL domain containing 2)
- HMGA2 (high mobility group AT-hook 2)
- RPLP0 (ribosomal protein lateral stalk subunit P0)
- TM4SF1 (transmembrane 4 L six family member 1)
- MBD5 (methyl-CpG binding domain protein 5)
- PDE4D (phosphodiesterase 4D)
- HMGA1 (high mobility group AT-hook 1)
- SLC38A2 (solute carrier family 38 member 2)
- ACTG1 (actin gamma 1)
- RABGAP1L (RAB GTPase activating protein 1 like)
- PTPRR (protein tyrosine phosphatase receptor type R)
- IMMP2L (inner mitochondrial membrane peptidase subunit 2)
- AP3B1 (adaptor related protein complex 3 subunit beta 1)
- RPL8 (ribosomal protein L8)
- DOCK5 (dedicator of cytokinesis 5)
- DHRS9 (dehydrogenase/reductase 9)
- SDC4 (syndecan 4)
- KLF6 (KLF transcription factor 6)
- AGAP1 (ArfGAP with GTPase domain, ankyrin repeat and PH domain 1)
- HIBADH (3-hydroxyisobutyrate dehydrogenase)
- DDX60L (DExD/H-box 60 like)
- EMP1 (epithelial membrane protein 1)
- ANKIB1 (ankyrin repeat and IBR domain containing 1)
- ZMYND8 (zinc finger MYND-type containing 8)
- PITPNC1 (phosphatidylinositol transfer protein cytoplasmic 1)
- SCD (stearoyl-CoA desaturase)
- STK39 (serine/threonine kinase 39)
- ZBTB20 (zinc finger and BTB domain containing 20)
- LPGAT1 (lysophosphatidylglycerol acyltransferase 1)
- PRELID2 (PRELI domain containing 2)
- CDK6 (cyclin dependent kinase 6)
- INPP4B (inositol polyphosphate-4-phosphatase type II B)
- ANTXR2 (ANTXR cell adhesion molecule 2)
- SBF2 (SET binding factor 2)
- EHBP1 (EH domain binding protein 1)
- RPL34 (ribosomal protein L34)
- MBOAT2 (membrane bound glycerophospholipid O-acyltransferase 2)
- RPS21 (ribosomal protein S21)
- MXD1 (MAX dimerization protein 1)
- PARP14 (poly(ADP-ribose) polymerase family member 14)
- SLC5A3 (solute carrier family 5 member 3)
- ASPH (aspartate beta-hydroxylase)
- ASAP1 (ArfGAP with SH3 domain, ankyrin repeat and PH domain 1)
- NT5C2 (5'-nucleotidase, cytosolic II)
- NPEPPS (aminopeptidase puromycin sensitive)
- CDCP1 (CUB domain containing protein 1)
- CLMP (CXADR like cell adhesion molecule)
- BIRC6 (baculoviral IAP repeat containing 6)
- NF1 (neurofibromin 1)
- HDLBP (high density lipoprotein binding protein)
- LY6E (lymphocyte antigen 6 family member E)
- PARD3 (par-3 family cell polarity regulator)
- FUT8 (fucosyltransferase 8)
- LPP (LIM domain containing preferred translocation partner in lipoma)
- KRT19 (keratin 19)
- AVL9 (AVL9 cell migration associated)
- TFPI (tissue factor pathway inhibitor)
- RESF1 (retroelement silencing factor 1)
- ROCK2 (Rho associated coiled-coil containing protein kinase 2)
- PTK2 (protein tyrosine kinase 2)
- LRBA (LPS responsive beige-like anchor protein)
- RASAL2 (RAS protein activator like 2)
- WSB1 (WD repeat and SOCS box containing 1)
- FAM3C (FAM3 metabolism regulating signaling molecule C)
- RICTOR (RPTOR independent companion of MTOR complex 2)
- CAPZA1 (capping actin protein of muscle Z-line subunit alpha 1)
- TMEM263 (transmembrane protein 263)
- GORASP2 (golgi reassembly stacking protein 2)
- BAIAP2L1 (BAR/IMD domain containing adaptor protein 2 like 1)
- ASH1L (ASH1 like histone lysine methyltransferase)

Gene list: Osimertinib (mesylate)_AsPC-1
Osimertinib (mesylate) perturbation in AsPC-1 cell line (Tahoe Therapeutics)
